Organism: Homo sapiens
Source: Harmonizome dataset LINCS L1000 CMAP Signatures of Differentially Expressed Genes for Small Molecules
Set type: small molecule perturbation
Association: gene-small molecule associations by differential expression of gene following small molecule perturbation
Measurement: gene expression by L1000 assay

Increased expression (15):
SRGN, AREG, L1CAM, HMOX1, CAV1, ID3, PDGFC, H2AZ2, ID1, ANKRD10, APMAP, PMP22, C1QA, TFPI2, H1-2

Decreased expression (17):
ASCL1, BASP1, BHLHE41, CYBA, ECM1, EGR3, ESRP1, FGF13, ITGAM, MYCN, QPCT, SST, TFF3, TLR4, UCP2, VCAN, ZDHHC11

Gene set: BRD-K66707493_-666_MCF7_6.0_h_10.0_um
